# Edoxaban (tosylate monohydrate)_HS-578T

Organism: Homo sapiens
Source: Harmonizome dataset Tahoe Therapeutics Tahoe 100M Perturbation Atlas
Set type: drug perturbation
Association: gene-drug perturbation associations by differential expression of gene following drug perturbation
Measurement: gene expression by RNA-seq

Edoxaban (tosylate monohydrate) perturbation in HS-578T cell line (Tahoe Therapeutics)

Increased expression (100):
MYH9 ATP13A3 PABPC1 PLEC RPL3 TNIP1 FLNA UBR5 ARRDC3 ADAM17 ANKRD11 SMAD3 NFE2L1 HSP90AB1 MSN TFG KLF7 PPP1R15A CAMTA1 PDE8A RNF145 SHB TPM2 ESYT2 TNS1
UBA6 CUL4B PTPRJ KDM3A KMT2E COL4A1 FMNL2 HYOU1 USP3 SKIC3 CSF1 ADM NAV2 MYL6 MIER1 H1-4 EEF2 HNRNPM FOSL1 NCOR2 HNRNPA1 MARCHF6 FUBP1 RASA2 FNBP1L
CCNY AHDC1 YWHAQ UBE2O RBM39 SLC6A6 OPTN NUP58 RAB6A HSPD1 OGA CYLD EIF1 HIPK2 FLNB SPAG9 WSB1 CASC3 VEGFA KDM1A AFAP1 USP24 RPS2 MLLT10 ELP2
RAB8B HNRNPR DDIT4 FAM91A1 PPME1 HILPDA FOXJ3 CEMIP SETD5 MIDEAS RPSA MBOAT2 SPTBN1 FXR1 CABIN1 MATR3 IFT25 SUPT5H SSRP1 LRRC59 NUMA1 PCBP2 CNOT12 GRB10 SNX4

Decreased expression (100):
GAPDH, IGFBP3, CDH13, SERPINE1, EXT1, FN1, VIM, HSPA5, COL1A1, CD44, NKAIN3, TIMP3, GBE1, COL1A2, FBN1, ASPH, ZBTB20, CXCL8, ENO1, PSD3, IER3, LOX, HSP90B1, TGFBI, TMSB10,
MT2A, CANX, INHBA, LDHA, FNDC3B, DPYD, ADAMTS6, SEMA5A, TPM4, OSMR, DCBLD2, TRPS1, PLOD2, FTL, SPARC, GLIS3, ALCAM, PDLIM5, NDRG1, VCL, ZSWIM6, TM4SF1, COL5A1, NALF1, F3,
SLC4A7, LOXL2, GOLGB1, SPOCK1, RBMS3, HLA-B, LIMS1, ITGA2, ST3GAL1, TFPI, MAGI2, TPT1, SMYD3, SLC5A3, MAP1B, TMEM158, NAV1, CADM1, VCAN, SERPINE2, ATXN1, LPP, RPL35A, CNTN5, ZFPM2,
HMGA2, ASAP1, PDE3A, STC1, CALD1, LTBP1, SQSTM1, FOXP1, RPS8, ABI3BP, TTC3, ZBTB38, MBNL1, EGFR, PDE4D, MTDH, IL6ST, PALLD, DST, UBE2E2, COL3A1, ITPR1, JARID2, CTSB, MYO10
